Gene set: BRD-K71262871
Species: Homo sapiens
Database: Harmonizome dataset LINCS L1000 CMAP Chemical Perturbation Consensus Signatures
Set type: small molecule perturbation
Association: gene-small molecule associations by differential expression of gene following small molecule perturbation
Measurement: gene expression by L1000 assay

Increased expression (154):
SIX1, SMAD3, GCFC2, CCN4, PLEKHF1, KCNK15, NDE1, NT5M, ABCC4, SPON2, ERAP1, IL26, BICC1, RFXANK, TSKU, FBXO22, TRIM8, NBN, RASSF9, GTF2IRD1, P3H4, IL15, CREB5, SMAD2, PRDM5,
CAMKK2, DYNC2LI1, CD226, SRPX2, NYNRIN, COL16A1, IFI35, CST1, TCHH, GPR171, HAVCR1, CSTPP1, IL3, ACVR1, CPLANE1, CST4, DPP4, AMACR, ZNHIT6, DRAM1, CYP7B1, STAMBP, TM4SF1, MED4, C5orf15,
ZNF532, MYO3A, ANGEL2, SLC12A8, PTGES, TFCP2, PNPO, LPAR1, RTP4, AGMAT, SHLD2, PLEKHA5, WFDC2, TENM4, MRE11, IGF1R, INPP4B, MPIG6B, LIFR, BABAM2, IL27RA, OBP2A, C1QTNF3, CLDN3, PSG1,
IL2, TECPR2, STAG2, VGLL3, HCFC1R1, COA3, SKIC3, SNUPN, WIPF1, ANXA4, BMPR1A, PAOX, GNGT1, RABEP2, PTPRG, FGF20, IL2RA, CDC14B, SP2, ZNF334, PRPS2, IL20RA, WDR43, CCDC25, CYP1B1,
PKD2, SV2C, DNAJC17, IL13, WWC3, IL5, APOBEC3F, LGALS3BP, OXCT1, CEACAM5, LGALS14, TMEM185B, CPPED1, EGFL6, SLC44A4, PAX2, AMOTL2, UPK1B, LXN, RARB, AHR, SSH3, EMID1, CAVIN3, YAP1,
ZNF236, AGA, PDE6B, DNASE1L1, PRELP, ZNF606, MIPEP, CDC42EP3, GUCY1A2, TRIM29, CDKN2A, AIM2, PDE4D, SLC24A1, TMEM100, OGFOD3, VPS41, BCL2L1, KHNYN, LINC00472, IQCH, ITGAX, PRMT3, PFAS, SIX2,
DPH2, LACTB2, PARVB, PFKM

Decreased expression (177):
LGMN, MSRA, HAO2, ADGRA3, ZER1, USP2, MPO, MS4A3, PADI2, DEFA4, MAPT, PGLYRP1, WHR1, KHK, GPBP1L1, SLC8A2, BPI, ATXN7L3B, RNASE3, DHDDS, PRTN3, ELANE, SEC13, TEX2, MGST3,
PEG3, HPCAL4, TNFSF18, CRYAA, GFOD2, CA4, A2M, CEACAM8, CTSG, SLC12A3, SLC30A3, AHSA1, EPX, RANGAP1, HPCAL1, SCAMP2, CAMK2G, ALB, ELAVL4, TACC1, OAZ1, GNG3, TCP1, DUSP9, LAIR1,
BMP8A, FCGRT, PNPLA2, RBBP5, BAHD1, HMGN1, DENND2D, TMEM151B, KIAA0513, ST13, DNAJA4, HSP90AA1, RIMS3, BSN, OAZ2, CFL1, STARD8, PLD1, PPP6R3, STAT3, PRG3, PKMYT1, MRPL18, KCNN3, CAMP,
LRIF1, WAS, CD5L, NTSR1, SLC6A16, UMOD, YKT6, VRK3, GBA3, CACYBP, DPF1, CDKN1C, KCNMB1, AKIRIN1, LRRC59, MYL6, CSDC2, KDM5B, PLEKHJ1, CITED2, DGKG, DOC2A, TSPYL2, SYP, TUFT1,
PAK6, RNF122, SLC17A7, DPF3, RPS15, CRYBB1, PTMA, SERPINB10, SKAP2, NHERF1, RNASE2, CRKL, AZU1, POLG, GLS2, GLE1, WASF1, AKR1A1, AKTIP, ZNF394, LEFTY1, COX4I1, HSD11B2, UGT2B17, AK4,
GIPC2, C14orf132, SCAMP5, ITPKB, MEF2D, ARVCF, ZNF204P, LIAS, YBX1, KCNQ1, PIEZO1, INE1, INPP5J, DNAJB4, HIF3A, UFD1, GRIK5, MIR600HG, RASL10A, MTMR14, CDC34, CEACAM1, DMPK, HSPA4, KPNA6,
PTPRO, INPP5A, DPP6, ORC1, CTSV, ACE, SLC8B1, BEX1, SRP14, BAIAP3, APOC2, RPS23, PSMD6, TSPAN13, ISG20L2, ARHGAP44, JOSD1, OLFM1, ALDOB, GORASP2, CHCHD7, CEBPA, COPA, KLHL18, KCTD5,
ADAT1, P4HB
